Set: CPC006 HCC15 6H-hli 373-10.0
Species: Homo sapiens
Database: Enrichr library LINCS L1000 Chem Pert
Set type: genes differentially expressed after treatment with a drug or compound
Resource: https://clue.io/

Up-regulated or higher (103):
- ADNP (activity dependent neuroprotector homeobox)
- AGER (advanced glycosylation end-product specific receptor)
- AGPAT5 (1-acylglycerol-3-phosphate O-acyltransferase 5)
- AKAP9 (A-kinase anchoring protein 9)
- AKR1C1 (aldo-keto reductase family 1 member C1)
- ALG8 (ALG8 alpha-1,3-glucosyltransferase)
- AMACR (alpha-methylacyl-CoA racemase)
- APMAP (adipocyte plasma membrane associated protein)
- ARID4B (AT-rich interaction domain 4B)
- ARIH1 (ariadne RBR E3 ubiquitin protein ligase 1)
- ASPN (asporin)
- ATN1 (atrophin 1)
- ATP6V0A1 (ATPase H+ transporting V0 subunit a1)
- ATP6V0C (ATPase H+ transporting V0 subunit c)
- ATXN1 (ataxin 1)
- CAMK2B (calcium/calmodulin dependent protein kinase II beta)
- CAST (calpastatin)
- CCND2 (cyclin D2)
- CDC14B (cell division cycle 14B)
- CDK10 (cyclin dependent kinase 10)
- CEP72 (centrosomal protein 72)
- COCH (cochlin)
- DLEC1 (DLEC1 cilia and flagella associated protein)
- DOCK9 (dedicator of cytokinesis 9)
- DRICH1 (aspartate rich 1)
- DYNC1LI2 (dynein cytoplasmic 1 light intermediate chain 2)
- ECEL1 (endothelin converting enzyme like 1)
- EPHX2 (epoxide hydrolase 2)
- EPS8L2 (EPS8 signaling adaptor L2)
- FAM234B (family with sequence similarity 234 member B)
- FBXO24 (F-box protein 24)
- FKBP1A (FKBP prolyl isomerase 1A)
- GJB3 (gap junction protein beta 3)
- GSTM1 (glutathione S-transferase mu 1)
- GYG2 (glycogenin 2)
- HNRNPA3 (heterogeneous nuclear ribonucleoprotein A3)
- HR44
- HTR2C (5-hydroxytryptamine receptor 2C)
- HTR3A (5-hydroxytryptamine receptor 3A)
- IDH2 (isocitrate dehydrogenase (NADP(+)) 2)
- IER3 (immediate early response 3)
- IER3IP1 (immediate early response 3 interacting protein 1)
- IGF1R (insulin like growth factor 1 receptor)
- IGHM (immunoglobulin heavy constant mu)
- IL16 (interleukin 16)
- IL22RA1 (interleukin 22 receptor subunit alpha 1)
- IL27RA (interleukin 27 receptor subunit alpha)
- IPPK (inositol-pentakisphosphate 2-kinase)
- IQGAP1 (IQ motif containing GTPase activating protein 1)
- ITCH (itchy E3 ubiquitin protein ligase)
- ITGA7 (integrin subunit alpha 7)
- ITGB4 (integrin subunit beta 4)
- ITIH4 (inter-alpha-trypsin inhibitor heavy chain 4)
- JUN (Jun proto-oncogene, AP-1 transcription factor subunit)
- KARS1 (lysyl-tRNA synthetase 1)
- KAZN (kazrin, periplakin interacting protein)
- KCNQ2 (potassium voltage-gated channel subfamily Q member 2)
- KCTD2 (potassium channel tetramerization domain containing 2)
- KLHL27 (kelch like family member 27)
- KRT4 (keratin 4)
- LAPTM5 (lysosomal protein transmembrane 5)
- LHCGR (luteinizing hormone/choriogonadotropin receptor)
- LIG3 (DNA ligase 3)
- LILRB3 (leukocyte immunoglobulin like receptor B3)
- LMF2 (lipase maturation factor 2)
- MAU2 (MAU2 sister chromatid cohesion factor)
- MSX1 (msh homeobox 1)
- NPEPL1 (aminopeptidase like 1)
- NPRL3 (NPR3 like, GATOR1 complex subunit)
- NPY (neuropeptide Y)
- NRIP3 (nuclear receptor interacting protein 3)
- P2RY13 (purinergic receptor P2Y13)
- PAH (phenylalanine hydroxylase)
- PATJ (PATJ crumbs cell polarity complex component)
- PCLAF (PCNA clamp associated factor)
- PLA2G2E (phospholipase A2 group IIE)
- PPID (peptidylprolyl isomerase D)
- PRPF18 (pre-mRNA processing factor 18)
- PRPSAP2 (phosphoribosyl pyrophosphate synthetase associated protein 2)
- PTMA (prothymosin alpha)
- PTPN13 (protein tyrosine phosphatase non-receptor type 13)
- RARB (retinoic acid receptor beta)
- REEP4 (receptor accessory protein 4)
- RIPOR1 (RHO family interacting cell polarization regulator 1)
- SHTN1 (shootin 1)
- SOS2 (SOS Ras/Rho guanine nucleotide exchange factor 2)
- SPAG1 (sperm associated antigen 1)
- ST8SIA3 (ST8 alpha-N-acetyl-neuraminide alpha-2,8-sialyltransferase 3)
- TAPBPL (TAP binding protein like)
- TCF12 (transcription factor 12)
- TGM2 (transglutaminase 2)
- TM4SF1 (transmembrane 4 L six family member 1)
- UBR5 (ubiquitin protein ligase E3 component n-recognin 5)
- VAMP1 (vesicle associated membrane protein 1)
- WNT7A (Wnt family member 7A)
- WSB2 (WD repeat and SOCS box containing 2)
- XK (X-linked Kx blood group antigen, Kell and VPS13A binding protein)
- ZFAND5 (zinc finger AN1-type containing 5)
- ZKSCAN4 (zinc finger with KRAB and SCAN domains 4)
- ZWILCH (zwilch kinetochore protein)
- ZWINT (ZW10 interacting kinetochore protein)
- ZXDB (zinc finger X-linked duplicated B)
- ZXDC (ZXD family zinc finger C)

Down-regulated or lower (138):
FLAD1, FBXL12, CYP4A11, GPR135, DLG3, KIF14, CCR9, DPYSL3, DHRS9, UTP25, ANKRD36BP2, CHRNG, FKBP4, RECK, DHPS, GAS2, CD93, TP53BP1, FFAR2, SOX4, ADH5, HLA-C, EML3, AQP1, ARHGAP35,
APC2, CD84, SIRT5, HOXD11, DDAH2, MELK, ANGPTL2, TFAP2A, TCERG1, DIAPH2-AS1, APOM, HCG4, PLSCR3, DHRS2, HADHA, GNG11, FBXO38, COL9A2, COL4A3, AP1M2, JMJD6, HHEX, COL8A1, DNAH17, KXD1,
MTHFD2, NNT, ACADL, NRG1, MTDH, ADH1B, EIF4A1, KAT6A, STAT5B, SMYD3, AGK, DPY19L2P2, RAB3GAP1, DVL3, BMP2K, BCR, SGCB, PRDX6, AMACR, CLEC16A, AMDHD2, CACNA1I, CASP3, SH3BP5, LYRM1,
AFTPH, PSMC6, SQOR, CCKAR, PRB1, PTPN6, ARHGAP25, ATXN7L1, ACTN2, RALA, GTF3C5, ABCC2, HEG1, EYA2, FOXC2, HFE, TRPV6, EED, MAP2K5, ARID5B, SLC19A4P, IGL, PHGDH, AVPR2, DPYSL4,
HLTF, KLHL21, EGFR, SLC25A14, L1CAM, CRBN, ATP2C1, BBIP1, AKT3, RFC2, PVRIG, CUL9, CAMK1G, CLDN5, MAPKAPK5-AS1, PSMD2, HEATR1, ENOPH1, TRMT5, ARPC2, BNC2, CHIC2, ABCD3, ARRB2, BHLHE40,
CA4, USP14, HDAC6, FAM149B1, JADE2, HSPH1, CENPC, FOXA2, ATP2B2, CARMIL1, MOK, ABCA1, MTERF3
